# LJP006 BT20 24H-CGP-60474-3.33

Organism: Homo sapiens
Source: Enrichr library LINCS L1000 Chem Pert
Set type: genes differentially expressed after treatment with a drug or compound
Resource: https://clue.io/

Up-regulated or higher (110):
AAMDC, ACAA2, AGT, ALB, ALDH5A1, ANKRD36B, ANPEP, AQP9, ASPN, ATP2B1, AZGP1, BCHE, BCL2A1, BLNK, C5AR1, CA12, CCL20, CCN2, CFB, CHI3L1, CLEC7A, COL11A1, COL1A2, COL5A2, CPD,
CPE, CTSS, CXCL8, DMXL2, DOK5, DUSP2, ENO2, ENPP2, ERBB4, ESR1, F13A1, FABP4, FAM8A1, FCER1G, FRY, FST, GLUL, GOLGA8A, GOLGA8B, GPNMB, GPRASP1, GSAP, GUCY1B1, HCLS1, HP,
IFRD2, IGFBP2, IGFBP3, IL2RG, IQGAP1, KCNMA1, LRRC15, LTBP1, LYZ, MDFIC, MEF2C, MLLT11, MMP9, MXRA5, MXRA7, NELL2, NREP, PLEKHB1, PLIN1, PLN, PLOD2, PLVAP, PODXL, POSTN, PPBP,
PRKAR2B, PTGER3, RAMP1, RBP1, RBP4, RGS5, RRAGD, SAMSN1, SCARB2, SCD, SCG5, SDC2, SERPINA1, SFRP1, SLC16A7, SMYD3, SNX11, SOCS2, SPP1, SRPRA, STC1, STK38L, SULF1, TF, THBS4,
THY1, TM7SF2, TNC, TRA2A, TREM1, TRPS1, TSPAN7, TYROBP, VEGFA, WT1

Down-regulated or lower (93):
- AKR1B10 (aldo-keto reductase family 1 member B10)
- UBE2C (ubiquitin conjugating enzyme E2 C)
- TOP2A (DNA topoisomerase II alpha)
- KRT17 (keratin 17)
- NQO1 (NAD(P)H quinone dehydrogenase 1)
- LY6D (lymphocyte antigen 6 family member D)
- GLDC (glycine decarboxylase)
- EIF6 (eukaryotic translation initiation factor 6)
- U2AF1 (U2 small nuclear RNA auxiliary factor 1)
- BLCAP (BLCAP apoptosis inducing factor)
- FZD7 (frizzled class receptor 7)
- RNPS1 (RNA binding protein with serine rich domain 1)
- PSMD11 (proteasome 26S subunit, non-ATPase 11)
- CCNB2 (cyclin B2)
- TUBB4B (tubulin beta 4B class IVb)
- PLK1 (polo like kinase 1)
- TFAP2C (transcription factor AP-2 gamma)
- CLTA (clathrin light chain A)
- MSMB (microseminoprotein beta)
- YWHAE (tyrosine 3-monooxygenase/tryptophan 5-monooxygenase activation protein epsilon)
- PUF60 (poly(U) binding splicing factor 60)
- NOTCH2 (notch receptor 2)
- NUCKS1 (nuclear casein kinase and cyclin dependent kinase substrate 1)
- HSPA8 (heat shock protein family A (Hsp70) member 8)
- UBE2S (ubiquitin conjugating enzyme E2 S)
- SNRPB (small nuclear ribonucleoprotein polypeptides B and B1)
- H1-10 (H1.10 linker histone)
- VAPB (VAMP associated protein B and C)
- FOXO3 (forkhead box O3)
- EIF2S2 (eukaryotic translation initiation factor 2 subunit beta)
- TACSTD2 (tumor associated calcium signal transducer 2)
- DKK1 (dickkopf Wnt signaling pathway inhibitor 1)
- USP22 (ubiquitin specific peptidase 22)
- UBE2I (ubiquitin conjugating enzyme E2 I)
- KRT10 (keratin 10)
- KAZN (kazrin, periplakin interacting protein)
- OPN3 (opsin 3)
- KRT5 (keratin 5)
- CDC20 (cell division cycle 20)
- FGFR2 (fibroblast growth factor receptor 2)
- TBL1XR1 (TBL1X/Y related 1)
- S100A7 (S100 calcium binding protein A7)
- BST2 (bone marrow stromal cell antigen 2)
- ATP10D (ATPase phospholipid transporting 10D (putative))
- CDH1 (cadherin 1)
- CDC25B (cell division cycle 25B)
- S100A2 (S100 calcium binding protein A2)
- KARS1 (lysyl-tRNA synthetase 1)
- YWHAB (tyrosine 3-monooxygenase/tryptophan 5-monooxygenase activation protein beta)
- CAB39 (calcium binding protein 39)
- AURKA (aurora kinase A)
- CENPA (centromere protein A)
- ATG3 (autophagy related 3)
- MMP7 (matrix metallopeptidase 7)
- CDK19 (cyclin dependent kinase 19)
- NXN (nucleoredoxin)
- VPS26A (VPS26 retromer complex component A)
- TXLNA (taxilin alpha)
- ASPM (assembly factor for spindle microtubules)
- SFN (stratifin)
- CCT4 (chaperonin containing TCP1 subunit 4)
- FHL2 (four and a half LIM domains 2)
- HSPA1A (heat shock protein family A (Hsp70) member 1A)
- SCAND1 (SCAN domain containing 1)
- PNP (purine nucleoside phosphorylase)
- CCNA2 (cyclin A2)
- MYBPC1 (myosin binding protein C1)
- MBNL2 (muscleblind like splicing regulator 2)
- PSMB8 (proteasome 20S subunit beta 8)
- ADGRG6 (adhesion G protein-coupled receptor G6)
- ATMIN (ATM interactor)
- TXNRD1 (thioredoxin reductase 1)
- KRT7 (keratin 7)
- GATA3 (GATA binding protein 3)
- RAE1 (ribonucleic acid export 1)
- HMOX1 (heme oxygenase 1)
- CSE1L (chromosome segregation 1 like)
- CBR3 (carbonyl reductase 3)
- TUBB3 (tubulin beta 3 class III)
- PPP3CA (protein phosphatase 3 catalytic subunit alpha)
- RNF114 (ring finger protein 114)
- LAPTM4B (lysosomal protein transmembrane 4 beta)
- TRAPPC3 (trafficking protein particle complex subunit 3)
- ARHGAP29 (Rho GTPase activating protein 29)
- GPX2 (glutathione peroxidase 2)
- SOX9 (SRY-box transcription factor 9)
- IGFBP4 (insulin like growth factor binding protein 4)
- NEK2 (NIMA related kinase 2)
- DNAJB1 (DnaJ heat shock protein family (Hsp40) member B1)
- VCP (valosin containing protein)
- CENPF (centromere protein F)
- G3BP1 (G3BP stress granule assembly factor 1)
- SEPTIN9 (septin 9)
